Gene set: trichostatin A-2881
Species: Homo sapiens
Database: Harmonizome dataset CMAP Signatures of Differentially Expressed Genes for Small Molecules
Set type: small molecule perturbation
Association: gene-small molecule associations by differential expression of gene following small molecule perturbation
Measurement: gene expression by microarray

Increased expression (98):
- PIK3CD (phosphatidylinositol-4,5-bisphosphate 3-kinase catalytic subunit delta)
- SRPX (sushi repeat containing protein X-linked)
- GABARAPL1 (GABA type A receptor associated protein like 1)
- SERPINI1 (serpin family I member 1)
- DYRK3 (dual specificity tyrosine phosphorylation regulated kinase 3)
- ZNF230 (zinc finger protein 230)
- STON1 (stonin 1)
- CXADR (CXADR cell adhesion molecule)
- SLCO4C1 (solute carrier organic anion transporter family member 4C1)
- KIF5C (kinesin family member 5C)
- ZBTB18 (zinc finger and BTB domain containing 18)
- OASL (2'-5'-oligoadenylate synthetase like)
- ARMCX2 (armadillo repeat containing X-linked 2)
- RNASE4 (ribonuclease A family member 4)
- SELENOP (selenoprotein P)
- RGS2 (regulator of G protein signaling 2)
- CA5B (carbonic anhydrase 5B)
- ALCAM (activated leukocyte cell adhesion molecule)
- MVP (major vault protein)
- DPYSL4 (dihydropyrimidinase like 4)
- WDR19 (WD repeat domain 19)
- TUBA4A (tubulin alpha 4a)
- CORO1A (coronin 1A)
- HEY1 (hes related family bHLH transcription factor with YRPW motif 1)
- RAI2 (retinoic acid induced 2)
- LIMA1 (LIM domain and actin binding 1)
- RGCC (regulator of cell cycle)
- PRPH (peripherin)
- BTN2A2 (butyrophilin subfamily 2 member A2)
- ANG (angiogenin)
- KIAA0513 (KIAA0513)
- ASAP3 (ArfGAP with SH3 domain, ankyrin repeat and PH domain 3)
- RASGRP2 (RAS guanyl releasing protein 2)
- GLDC (glycine decarboxylase)
- LYST (lysosomal trafficking regulator)
- GRK5 (G protein-coupled receptor kinase 5)
- ABHD6 (abhydrolase domain containing 6, acylglycerol lipase)
- CSRP2 (cysteine and glycine rich protein 2)
- LARP6 (La ribonucleoprotein 6, translational regulator)
- ACSBG1 (acyl-CoA synthetase bubblegum family member 1)
- DNAJC12 (DnaJ heat shock protein family (Hsp40) member C12)
- CEP112 (centrosomal protein 112)
- CXCR4 (C-X-C motif chemokine receptor 4)
- FYN (FYN proto-oncogene, Src family tyrosine kinase)
- DNAJB5 (DnaJ heat shock protein family (Hsp40) member B5)
- MITF (melanocyte inducing transcription factor)
- CAVIN1 (caveolae associated protein 1)
- RGL1 (ral guanine nucleotide dissociation stimulator like 1)
- BIRC3 (baculoviral IAP repeat containing 3)
- NR6A1 (nuclear receptor subfamily 6 group A member 1)
- DHRS2 (dehydrogenase/reductase 2)
- NR4A3 (nuclear receptor subfamily 4 group A member 3)
- GEM (GTP binding protein overexpressed in skeletal muscle)
- SERPINE2 (serpin family E member 2)
- ZDHHC11 (zDHHC palmitoyltransferase 11)
- ULBP2 (UL16 binding protein 2)
- PMEL (premelanosome protein)
- PLLP (plasmolipin)
- GMPR (guanosine monophosphate reductase)
- SLC17A7 (solute carrier family 17 member 7)
- CYLD (CYLD lysine 63 deubiquitinase)
- TMOD2 (tropomodulin 2)
- REEP1 (receptor accessory protein 1)
- RNFT1 (ring finger protein, transmembrane 1)
- APAF1 (apoptotic peptidase activating factor 1)
- GLRX (glutaredoxin)
- WSCD1 (WSC domain sialate O sulfotransferase 1)
- HOXA1 (homeobox A1)
- PPFIBP2 (PPFIB scaffold protein 2)
- PSMB9 (proteasome 20S subunit beta 9)
- ELOVL4 (ELOVL fatty acid elongase 4)
- PADI3 (peptidyl arginine deiminase 3)
- LIMCH1 (LIM and calponin homology domains 1)
- BST2 (bone marrow stromal cell antigen 2)
- KIF21B (kinesin family member 21B)
- NXN (nucleoredoxin)
- RUNDC3B (RUN domain containing 3B)
- SLC30A3 (solute carrier family 30 member 3)
- ITM2C (integral membrane protein 2C)
- EFNA3 (ephrin A3)
- MAPRE2 (microtubule associated protein RP/EB family member 2)
- MLLT11 (MLLT11 transcription factor 7 cofactor)
- PAIP2B (poly(A) binding protein interacting protein 2B)
- EFNB3 (ephrin B3)
- ADM (adrenomedullin)
- CLGN (calmegin)
- FSCN1 (fascin actin-bundling protein 1)
- ZNF204P (zinc finger protein 204, pseudogene)
- AHNAK2 (AHNAK nucleoprotein 2)
- CDKN2D (cyclin dependent kinase inhibitor 2D)
- ZNF10 (zinc finger protein 10)
- KLHL24 (kelch like family member 24)
- ELL2 (elongation factor for RNA polymerase II 2)
- NME5 (NME/NM23 family member 5)
- ST3GAL5 (ST3 beta-galactoside alpha-2,3-sialyltransferase 5)
- SH3GL3 (SH3 domain containing GRB2 like 3, endophilin A3)
- SERPINB9 (serpin family B member 9)
- DLX2 (distal-less homeobox 2)

Decreased expression (100):
ACKR3 ACVR2B ALKBH4 AP5S1 AXIN1 B9D2 BRINP3 C11orf68 C14orf93 CBFA2T3 CCND1 CHKB CLK1 COQ7 CTCF CTDSP1 CXCL12 CYP26A1 DDRGK1 EGR3 EOGT ERMAP EVPL FAM30A GABPB1
GALNT14 GMEB1 GPR87 GTF2I GTPBP8 HIRIP3 IL15RA INHBB IRS1 IRX5 KBTBD11 KCTD15 KEAP1 LANCL2 LRRC41 LSM14B LUC7L2 LY6G5C MACROH2A2 MBTD1 MCM9 MCRS1 MDM4 MEPCE METTL1
METTL16 MSL1 MTA2 MTHFS NETO2 NSMAF P2RY6 PCNT PHEX PLEKHB1 PPAN PTPRU QSER1 RASGRP1 SFMBT1 SLC25A15 SLC25A22 SLTM SMAGP SMG9 SNHG20 SNHG3 SPINK4 SREK1 SRSF4
STAG1 STC2 TGFB3 TLCD3A TMED1 TMEM254 TMPRSS3 TPTE TRIB3 TRMT2A TRPS1 UBTF UBXN8 USP16 USP36 VPS54 WARS2 YJU2 YRDC ZBTB3 ZIC1 ZNF668 ZNF692 ZNHIT2 ZZZ3
